Organism: Homo sapiens
Source: Enrichr library LINCS L1000 Chem Pert
Set type: genes differentially expressed after treatment with a drug or compound
Resource: https://clue.io/

Up-regulated or higher (26):
- ADAMDEC1 (ADAM like decysin 1)
- AHNAK2 (AHNAK nucleoprotein 2)
- AKR1C1 (aldo-keto reductase family 1 member C1)
- AKR1C2 (aldo-keto reductase family 1 member C2)
- AKR1C3 (aldo-keto reductase family 1 member C3)
- CD44 (CD44 molecule (IN blood group))
- EMX2 (empty spiracles homeobox 2)
- EPHB2 (EPH receptor B2)
- FABP1 (fatty acid binding protein 1)
- MAP2K5 (mitogen-activated protein kinase kinase 5)
- PAPSS2 (3'-phosphoadenosine 5'-phosphosulfate synthase 2)
- PECR (peroxisomal trans-2-enoyl-CoA reductase)
- PLAT (plasminogen activator, tissue type)
- PRKACB (protein kinase cAMP-activated catalytic subunit beta)
- SCAND1 (SCAN domain containing 1)
- SLC27A2 (solute carrier family 27 member 2)
- SLC39A8 (solute carrier family 39 member 8)
- TDO2 (tryptophan 2,3-dioxygenase)
- TFPI (tissue factor pathway inhibitor)
- TNFSF10 (TNF superfamily member 10)
- TOX (thymocyte selection associated high mobility group box)
- TRIM2 (tripartite motif containing 2)
- TSC22D3 (TSC22 domain family member 3)
- TSPAN7 (tetraspanin 7)
- UGT2B17 (UDP glucuronosyltransferase family 2 member B17)
- ZEB2 (zinc finger E-box binding homeobox 2)

Down-regulated or lower (36):
- AGL (amylo-alpha-1,6-glucosidase and 4-alpha-glucanotransferase)
- APOD (apolipoprotein D)
- AQP3 (aquaporin 3 (Gill blood group))
- CXCL8 (C-X-C motif chemokine ligand 8)
- DUSP6 (dual specificity phosphatase 6)
- ETV5 (ETS variant transcription factor 5)
- FST (follistatin)
- G0S2 (G0/G1 switch 2)
- HCAR3 (hydroxycarboxylic acid receptor 3)
- HMGA2 (high mobility group AT-hook 2)
- IGHM (immunoglobulin heavy constant mu)
- IL1B (interleukin 1 beta)
- KRT14 (keratin 14)
- KRT17 (keratin 17)
- LTF (lactotransferrin)
- MSMB (microseminoprotein beta)
- MTCL1 (microtubule crosslinking factor 1)
- MYBL1 (MYB proto-oncogene like 1)
- NEB (nebulin)
- ODC1 (ornithine decarboxylase 1)
- PGF (placental growth factor)
- PHLDA1 (pleckstrin homology like domain family A member 1)
- PKP1 (plakophilin 1)
- PLAU (plasminogen activator, urokinase)
- SERPINB2 (serpin family B member 2)
- SHB (SH2 domain containing adaptor protein B)
- SMAD3 (SMAD family member 3)
- SOX9 (SRY-box transcription factor 9)
- SPAG4 (sperm associated antigen 4)
- SPRED2 (sprouty related EVH1 domain containing 2)
- SPRY4 (sprouty RTK signaling antagonist 4)
- SPTBN1 (spectrin beta, non-erythrocytic 1)
- TBX2 (T-box transcription factor 2)
- TNFAIP3 (TNF alpha induced protein 3)
- TNFAIP6 (TNF alpha induced protein 6)
- VEGFA (vascular endothelial growth factor A)

Gene list: LJP006 MCF10A 3H-lapatinib-0.12
